# Markers Present In Sst Myh8 GABAergic Neurons PMID26727548

Organism: Homo sapiens
Source: Enrichr library HDSigDB Human 2021
Set type: gene signatures collected for Huntington's disease research
Resource: https://www.hdinhd.org/

Genes (15):
- IL1RAPL2 (interleukin 1 receptor accessory protein like 2)
- PLPP4 (phospholipid phosphatase 4)
- GFRA2 (GDNF family receptor alpha 2)
- GLRA3 (glycine receptor alpha 3)
- TNNI3K (TNNI3 interacting kinase)
- FPGT-TNNI3K (FPGT-TNNI3K readthrough)
- MYH1 (myosin heavy chain 1)
- MYH13 (myosin heavy chain 13)
- CARTPT (CART prepropeptide)
- NR2F2 (nuclear receptor subfamily 2 group F member 2)
- CHRNA2 (cholinergic receptor nicotinic alpha 2 subunit)
- GRM3 (glutamate metabotropic receptor 3)
- MYH4 (myosin heavy chain 4)
- NR2F1 (nuclear receptor subfamily 2 group F member 1)
- KIT (KIT proto-oncogene, receptor tyrosine kinase)

Study: PMID:26727548
